Gene set: CPC014 PC3 24H-ei-247-10.0
Species: Homo sapiens
Database: Enrichr library LINCS L1000 Chem Pert
Set type: genes differentially expressed after treatment with a drug or compound
Resource: https://clue.io/

Up-regulated or higher (54):
- ABCF1 (ATP binding cassette subfamily F member 1)
- ACACA (acetyl-CoA carboxylase alpha)
- ACO2 (aconitase 2)
- ADH5 (alcohol dehydrogenase 5 (class III), chi polypeptide)
- ADRA2B (adrenoceptor alpha 2B)
- AFF3 (ALF transcription elongation factor 3)
- APRT (adenine phosphoribosyltransferase)
- ASMT (acetylserotonin O-methyltransferase)
- ATP5F1D (ATP synthase F1 subunit delta)
- ATP5PO (ATP synthase peripheral stalk subunit OSCP)
- BSPRY (B-box and SPRY domain containing)
- CD86 (CD86 molecule)
- CDC14A (cell division cycle 14A)
- CROCC (ciliary rootlet coiled-coil, rootletin)
- CYP51A1 (cytochrome P450 family 51 subfamily A member 1)
- DICER1 (dicer 1, ribonuclease III)
- DNAJC6 (DnaJ heat shock protein family (Hsp40) member C6)
- EPHA3 (EPH receptor A3)
- EPS15 (epidermal growth factor receptor pathway substrate 15)
- FGA (fibrinogen alpha chain)
- FN1 (fibronectin 1)
- GOSR1 (golgi SNAP receptor complex member 1)
- GPATCH1 (G-patch domain containing 1)
- GRB10 (growth factor receptor bound protein 10)
- HSP90B1 (heat shock protein 90 beta family member 1)
- IGFBP1 (insulin like growth factor binding protein 1)
- IGHM (immunoglobulin heavy constant mu)
- INHBE (inhibin subunit beta E)
- MELK (maternal embryonic leucine zipper kinase)
- NEDD4L (NEDD4 like E3 ubiquitin protein ligase)
- NPAS1 (neuronal PAS domain protein 1)
- NREP (neuronal regeneration related protein)
- P2RY2 (purinergic receptor P2Y2)
- PDE4DIP (phosphodiesterase 4D interacting protein)
- PHGDH (phosphoglycerate dehydrogenase)
- PLSCR3 (phospholipid scramblase 3)
- POLR1HASP (POLR1H antisense, pseudogene)
- PREPL (prolyl endopeptidase like)
- PTGDR (prostaglandin D2 receptor)
- RAD51C (RAD51 paralog C)
- RBCK1 (RANBP2-type and C3HC4-type zinc finger containing 1)
- REG1CP (regenerating family member 1 gamma, pseudogene)
- RHOV (ras homolog family member V)
- ZNF586 (zinc finger protein 586)
- ZNF839 (zinc finger protein 839)
- ZNF84 (zinc finger protein 84)
- ZNHIT1 (zinc finger HIT-type containing 1)
- ZNRF4 (zinc and ring finger 4)
- ZP2 (zona pellucida glycoprotein 2)
- ZPBP (zona pellucida binding protein)
- ZRSR2 (zinc finger CCCH-type, RNA binding motif and serine/arginine rich 2)
- ZSCAN12 (zinc finger and SCAN domain containing 12)
- ZSCAN16 (zinc finger and SCAN domain containing 16)
- ZYX (zyxin)

Down-regulated or lower (32):
- ASS1 (argininosuccinate synthase 1)
- HOXA5 (homeobox A5)
- KEAP1 (kelch like ECH associated protein 1)
- C2CD2 (C2 calcium dependent domain containing 2)
- CYP39A1 (cytochrome P450 family 39 subfamily A member 1)
- PPP1R14B (protein phosphatase 1 regulatory inhibitor subunit 14B)
- ASAP2 (ArfGAP with SH3 domain, ankyrin repeat and PH domain 2)
- FAM120A (family with sequence similarity 120 member A)
- SNHG20 (small nucleolar RNA host gene 20)
- LILRA6 (leukocyte immunoglobulin like receptor A6)
- SKP1 (S-phase kinase associated protein 1)
- TRIM2 (tripartite motif containing 2)
- TIAM1 (TIAM Rac1 associated GEF 1)
- IL6ST (interleukin 6 cytokine family signal transducer)
- COL4A3 (collagen type IV alpha 3 chain)
- TARBP1 (tRNA guanosine 2 -O-methyltransferase TARBP1)
- CACNA1A (calcium voltage-gated channel subunit alpha1 A)
- NRAS (NRAS proto-oncogene, GTPase)
- CAPN9 (calpain 9)
- AMDHD2 (amidohydrolase domain containing 2)
- TRAM2 (translocation associated membrane protein 2)
- KLHDC8A (kelch domain containing 8A)
- ATP6V1D (ATPase H+ transporting V1 subunit D)
- GABRG2 (gamma-aminobutyric acid type A receptor subunit gamma2)
- ANGPT2 (angiopoietin 2)
- CIB2 (calcium and integrin binding family member 2)
- ICAM2 (intercellular adhesion molecule 2)
- APOE (apolipoprotein E)
- KCNF1 (potassium voltage-gated channel modifier subfamily F member 1)
- CEP97 (centrosomal protein 97)
- IFNA2 (interferon alpha 2)
- MVB12B (multivesicular body subunit 12B)
